DGKZ
Homo sapiens, Harmonizome dataset LINCS L1000 CMAP CRISPR Knockout Consensus Signatures

diacylglycerol kinase, zeta. The protein encoded by this gene belongs to the eukaryotic diacylglycerol kinase family. It may attenuate protein kinase C activity by regulating diacylglycerol levels in intracellular signaling cascade and signal transduction. Alternative splicing occurs at this locus and multiple transcript variants encoding distinct isoforms have been identified. [provided by RefSeq, Nov 2010] (NCBI Entrez Gene Database, 8525)

Link: https://ncbi.nlm.nih.gov/gene/8525
Set type: gene perturbation
Association: gene-gene associations by differential expression of gene A following perturbation of gene B
Measurement: gene expression by L1000 assay

Increased expression (250):
EPCAM, AGR2, MAP7, COL4A5, TSPYL5, PCP4, GNAS, CLDN3, GUCY1A1, IGFBP5, SORL1, CDH1, KRT19, CDS1, TXNDC9, PROM1, TACSTD2, SELENOP, GSTM3, GRIA2, HMGCS2, GALNT3, TMT1A, PDLIM3, TSEN2,
PBX1, SI, CPE, KLHL23, CADM1, ABAT, KRT8, DLK1, OLFM4, KRT20, MB, MFAP4, PEG3, HSD17B2, SPARCL1, SLC26A3, SC5D, SOX11, NUSAP1, CCNB1, ANK2, RPS6KA5, FRZB, CYP1B1, ATP1A2,
ZSCAN18, OLFM1, TIMM9, SCUBE2, TSPAN13, PRELID3B, DEFA5, TRPS1, PRSS8, TPD52, ACTA1, COL15A1, PLS1, SEMA3C, MLF1, FGFR2, TDP2, GPR37, TNNT1, STK39, HPGD, DNALI1, MANSC1, DES, ID1,
ARNT2, CDC42, SPON1, CDKN2A, BIRC2, RRM2, CLGN, PDE10A, SQLE, EFHC2, AMIGO2, CNN1, PON2, DDAH1, FABP1, MATCAP2, OSR2, GGH, PTPRK, PTP4A3, REEP1, SMARCA1, FXYD6, STK10, SPA17,
RTN1, ZFP36L1, PTN, SNX7, FGFR3, ADGRL3, RTN3, ELN, CHN1, NOVA1, CDKN3, DEPTOR, ADD3, CHKB, PEG10, CCL21, PCLO, GPM6B, ZNF165, RGS16, ERBB4, MAP4K3, HCRT, MARCKS, TPPP3,
APOA1, GDE1, RAI14, GREB1, KRT81, SFRP1, GPSM2, ARHGEF4, TMED5, DPT, LGR4, ATP2A2, RAD23B, HMGN2, TPBG, DAXX, GUCY1B1, TNNI2, RNASE1, NUCKS1, SEMA6A, CPA3, E2F5, RAP1GAP, APLP2,
SLC24A3, MPZL2, EFHC1, ZNF623, PTGIS, SLC16A5, GOLM1, SSX2IP, ESRP1, ZIC1, PLAGL1, TRAF5, PLN, SYTL2, USP13, CDC7, SERPINB8, ACTG2, COL4A6, ABCC4, NPY1R, KIF1A, MT3, ALOX5, ZNF43,
TFPI2, ZNF652, HMGN5, PLCB4, ID4, NEK2, PHACTR2, IMPA2, KAT6B, WT1, COL14A1, SH3BGRL, PPP4R3B, YEATS4, CRISP3, FUT9, BMP7, ZNF91, CLCA1, CDKN2C, ABCD3, UBE2C, FBN2, EFHD1, PLP2,
NLGN4X, LMO3, HADHA, MGAM, REG3A, UGP2, FBXO5, SALL2, RAP2A, PTGER4, CLDN4, PMM2, PKP2, GOLGA8A, C1orf21, MRTFB, UNC45A, PLA2G4A, INSIG1, FNBP1, RDH14, CCNE2, ADGRA3, RCAN2, SGCE,
AMH, TULP3, ACKR3, APOBEC3B, PCSK1N, PCCA, HEY1, SLC3A1, AUTS2, ZSCAN16, NDUFS1, CAPZB, GINS2, NEBL, HMMR, CHEK1, CRIP2, COL21A1, SIRT3, FBXO21, NCKAP1, PID1, SIK3, ROCK2, LDLRAD4

Decreased expression (249):
S100A8, KRT14, IFI27, S100A9, PCNA, CSTA, SERPINB2, GPX1, KLK10, CCL20, ALDH1A3, IFI16, KRT6A, CA12, IKBKE, KRT15, GSTP1, FPGS, HLA-B, FSCN1, IFIT3, SRGN, KRT17, KLK11, PSMB9,
ALOX5AP, ECM1, NDRG1, IFITM3, MT1H, ADM, SNCA, IL1RN, UBE2L6, AHNAK2, MT1HL1, CTSB, MT1E, PSMB8, TCTA, KRT16, PDZK1IP1, LY96, S100A12, ARHGDIB, HP, MT2A, SPRR2B, CLEC11A, CXCL5,
NOP56, SPRR1B, PLAUR, GYPC, RPL36, BIK, HCLS1, CHI3L1, RCAN1, MT1G, RHCG, GPNMB, TRIM22, MX2, SAT1, BCL2A1, IGFBP2, RGS4, MT1X, APOL1, MUC5B, CAV1, ZNF185, DEFB4A, IFITM2,
XPO7, ETHE1, PAPSS2, KRT6B, MX1, MPP1, THBS2, HMG20B, LSM5, RHOB, ARHGEF10, TSPO, NKG7, MMP12, COPZ2, SLC18A1, PI3, ERAP2, TRIM16, TRIM29, BST2, DSG3, GPR137B, TRIP6, SPP1,
PHLDA1, NID1, CFB, ACSL1, PLIN3, SPRR3, CD53, CITED2, CST7, MVP, DEFB1, KRT13, AKR1B1, CRYBG1, IVNS1ABP, QDPR, RXYLT1, ZEB2, TGM1, IL2RG, FMO2, TM4SF1, BLVRB, TAF10, AKAP12,
LGALS9, HOXB7, SLC25A46, LCN2, CFI, HLA-F, SAMD9, ZBED2, SMAD3, PMAIP1, MNAT1, TNFSF10, TMPRSS11D, SPRR1A, MSLN, PDLIM4, SH3BGRL3, GRN, VAMP5, HLA-A, HSPB1, FSTL1, XIC, DEPP1, HERC6,
SPR, TLR4, FXYD5, TNFAIP2, CALR, BCL2L1, DYRK3, HLA-C, IFIT5, F8, PRSS21, PYGB, CA2, CDKN1A, OPTN, SERPINB1, AQP3, TALDO1, ARHGEF28, LAMC2, GPRC5A, CASP2, ITGA3, CAVIN3, ITGA5,
SLC4A1, GPI, PLAAT3, DOCK10, KLRK1, GNLY, IGFBP6, CXCL2, NCF2, HBD, DNAJB1, HBEGF, SLC25A37, ALDH3B1, CYP27B1, BGN, GLYAT, SLC39A8, AIM2, SIRPA, FXYD3, PARP12, CRYAB, BPGM, HPS5,
PRF1, NRN1, RTP4, IER3, FOXO1, H1-2, EPHA2, CCN2, ZMAT3, WARS1, RABGGTB, EDF1, FRMD4B, PLS3, GZMA, TP63, PPP1R15A, PODXL, ADA, MSN, P3H2, S100A2, DNAJB2, RFTN1, C1QB,
SNRPD2, KLK13, ACP5, LRRC32, CTSS, GADD45A, APOL6, CAV2, MFGE8, PSTPIP2, TRIM38, ENG, MMP1, TBC1D2B, PTPRE, PRDX2, ATP10A, SMC1A, TOR4A, GZMH, PCBP4, C1S, ABCG1, PLOD3
